Organism: Homo sapiens
Source: Enrichr library LINCS L1000 Chem Pert
Set type: genes differentially expressed after treatment with a drug or compound
Resource: https://clue.io/

Up-regulated or higher (138):
DPM2, UBE2C, AOX1, KRT4, BNC2, ARHGEF15, IGF2R, DDX28, CASKIN2, DICER1, GYS1, ITPR1, FAIM, AK2, EP300, ERGIC3, CEP76, IFNGR1, DNAI2, AKAP8L, WSB2, CFH, ATP1A1, GPR22, CCL25,
LLPH, CEP97, IL22RA1, APOE, ERLIN1, AGO2, KCND3, ADCY2, C5, ALDH3A2, ENTREP3, YTHDF2, ANXA2P1, AASS, RGS9, BCKDK, HSPH1, MNAT1, MELK, ALDOB, CLN3, RFC5, BAG4, VAV3, FOXRED2,
GTF2H2B, NR0B2, CPD, NPEPL1, TBXA2R, CACNG5, SMC1A, MCM3, BRS3, ADH5, GPC4, CD81, BFSP2, CALM3, ACSL5, MAP3K7, KIF2C, HSP90B1, COPZ2, NOS3, CEP72, PLCE1, HOMER2, AP2S1, DDX18,
ASRGL1, CCR9, PTK2B, AKR1C3, REEP4, BCL10, TRAPPC3, ALG8, RAD51C, VAPB, POLD4, PKLR, WNT7A, HSPA1L, CDC45, ELK4, ANKRD12, EPB41L3, ARL8B, RREB1, NFATC3, ACAN, TM4SF1, PKP3, ABCA5,
ATXN10, LHCGR, CAPRIN1, PTPRJ, HEMK1, CCND2, MAPRE3, GRIK1, LAP3, WASHC3, GPN2, NPHP1, SORBS3, DPT, CNPY2, PAX4, ESR1, FCGR2A, CACNA1D, HNF4G, IGHM, NPHP4, UBQLN2, CNTN1, SPDL1,
H4C4, SPAG7, SOX11, RPA1, SLC27A3, CACNG4, NR0B1, DSP, EMC7, CAPN10, ADCYAP1, CDHR1, CHKB

Down-regulated or lower (106):
VCP, ADGRB3, RALA, ZNHIT3, ATP2B3, CLEC1B, HROB, OXCT1, PSMD2, CAPNS1, FGA, CHIC2, STAT3, AFM, ANKRD27, DAXX, PSMC6, DDX3X, ZNHIT6, GFPT1, ZNF787, ZNF783, GNPDA1, CD63, ACHE,
GAPDH, ADGRL4, CDC42BPA, ACAA1, RUVBL1, HTR3A, AMBN, TP53BP1, COL8A1, ZNHIT2, ZNF862, DCAF16, CYP2C9, H1-1, CIAPIN1, ACKR2, CASP10, FOXG1, ZSCAN16, TUBB6, ZNF84, ITPK1, DHRS2, CSH1, CCL8,
EIF4A1, ZPBP, CTSE, HPCAL4, PSMA7, DEGS1, ZSCAN12, MBD1, NUS1P3, CDC14B, GABRA4, MAPKAPK2, ASGR1, CCL22, CCND3, ATXN7L1, KXD1, ZNF839, TRIM2, ALDOA, CACNB1, PRUNE1, NENF, CD86, GTF2A1,
STAT5B, RFC2, HELLS, ALDH9A1, MAP3K4, RPN1, ABCC8, NRAS, ASAP3, ASMT, ZNF93, FOXO4, ZNF79, DCLK2, RECK, ASB1, CCN2, ACOT7, PSME2, GRK3, PRDM14, COL6A1, FXYD6, ZYX, BNIP3L,
ZZEF1, ASB8, PPY, HAMP, AKR7A3, DNMBP

Set: CPC020 PC3 6H-BRD-K88868628-10.0
